Organism: Homo sapiens
Source: Harmonizome dataset NIBR DRUG-seq U2OS MoA Box Gene Expression Profiles
Set type: drug perturbation
Association: gene-drug perturbation associations by differential expression of gene following drug perturbation
Measurement: gene expression by RNA-seq

Increased expression (9):
RPL11 ERVW-1 RPS9 JPT1 BOLA3 RNF181 RANBP1 SF3B6 RPS11

Set: AC-53-OM41_0.01uM
Dose=0.01uM, Prucalopride, 5-HT4 Agonists targeting HTR4 (Novartis, 3052762)
Link: https://pubchem.ncbi.nlm.nih.gov/compound/3052762
